Organism: Homo sapiens
Source: Harmonizome dataset Tahoe Therapeutics Tahoe 100M Perturbation Atlas
Set type: drug perturbation
Association: gene-drug perturbation associations by differential expression of gene following drug perturbation
Measurement: gene expression by RNA-seq

Increased expression (100):
PDE4D, SPAG9, GPRC5A, DSCAM, RNF145, GCLC, NAMPT, ERRFI1, CCNL1, FNIP1, CPEB2, FAM13A, ARRDC3, ADAM17, USP34, SOD2, RICTOR, JMJD1C, FHIP1A, MCTP1, DENND4A, HIVEP2, USP9X, AGO2, PUM2,
NPC1, ZC3H11A, NGLY1, BIRC3, ANKRD10, REL, CAMTA1, MKI67, MSMO1, ACSL3, AP1G1, HNRNPU, ATG14, MAP3K4, ARHGEF12, PPP1R15B, ARL5B, MARF1, AP1S3, ARGLU1, P4HA1, PPP6R3, RAP1B, SMG1, ZC3H15,
TXNRD1, B2M, BNIP3L, KTN1, NR3C1, KDM6A, MYO1B, GLS2, CCNH, PAPOLA, USP53, DDX6, STAT1, SUCO, ZFC3H1, PSME4, NDE1, MYO6, VMP1, PPTC7, CUL3, BIRC2, SERINC3, CHD1, ITPRID2,
TMTC2, ESYT2, TENT5A, NSUN6, SRSF5, GSK3B, CAMK2D, AGFG1, BTAF1, NUP58, HMGCS1, UBA6, ELF3, NCKAP1, B3GNT5, ABLIM1, FZR1, KIAA1217, KPNA4, NCOA3, CCL20, JAK1, KLRD1, CNOT1, SBNO1

Decreased expression (100):
GAPDH EGFR HSP90B1 TMSB10 MT2A S100A10 GRAMD1B HSPA5 ASPH THSD4 LOC112694756 RPLP1 PTMA SEC61G TPT1 MYOF ERO1A FTL ACTG1 LDHA CEACAM6 NDRG1 SEMA4B RPL35A PKM
PITPNC1 CALM1 S100P LMO7 CAV1 HSP90AA1 CXCL8 SLC25A37 MAML3 RPS25 FNDC3B RPL37A IGFBP3 INTS6 CEACAM5 SCEL CST3 MT1X RPS24 RIMS2 ENO1 SMYD3 LRBA SLC38A1 SAMD4A
CD163L1 GNAS IER3 H1-0 RPS3 S100A11 FTH1 RPS8 DDX17 NPAS2 PYGL RPS29 COXFA4L3 EIF4G3 RPL30 RPS6 RPS19 MORF4L2 S100A6 KRT18 CSTB ANXA2 LAMA4 CCND1 KRT7
AHNAK ITGB1 SHANK2 RPL12 RPL23 HMGA1 PM20D1 HNRNPA2B1 LAMB3 BPTF ANKRD12 NTSR1 RPL34 MYL12A CMIP TPI1 CTBP2 CUX1 ATP2B1 PHLDA1 RPL28 RACK1 RPS14 RPL31 RPS27A

Set: Phenylephrine (hydrochloride)_NCI-H1573
Phenylephrine (hydrochloride) perturbation in NCI-H1573 cell line (Tahoe Therapeutics)
